Gene list: CPC005 HT29 24H-etoposide-10.0
Species: Homo sapiens
Database: Enrichr library LINCS L1000 Chem Pert
Set type: genes differentially expressed after treatment with a drug or compound
Resource: https://clue.io/

Up-regulated or higher (79):
PODXL CSGALNACT2 SPN FBLN1 SPINK2 SIKE1 PLXDC1 SLC29A1 ATP2B2 CD86 CLEC10A TMEM267 CEP76 SLC3A2 MVB12B ATG9A KCND3 ILK PLSCR2 SRPK3 IPO9 VEGFA SSTR3 CNPPD1 ACOX1
GTF2H2B EDA2R PLP1 SPPL2B SLC22A1 MBTPS1 CALM1 RPL31 GP9 PLEKHH3 PLS3 ATXN2L RIMS2 HSPG2 RNASEH2A MIA2 DUSP7 ZBTB35 POLR1C ARMC6 PLXNA1 PRX EPRS1 RPL18 NOP14-AS1
SQLE CLDND1 DNASE1L2 LHCGR SOD2 CALU RFPL2 SRC ALMS1 SLC38A6 BMP7 CREB3L1 FLJ42627 ERC2 CCL5 RGS5 RFX1 SLC38A7 ENSA SRGN HEXB SLC30A10 NQO2 POLR3F CEP68
SOX11 NABP1 CNOT1 CLU

Down-regulated or lower (50):
ADK APEH ARHGAP25 ARHGAP28 ATF5 ATP6V0E1 ATXN1 BAZ2A BLM CAPN2 CD4 CIB2 CTNND1 CTRB2 CTTN CYP2A6 CYP4B1 DAXX DOCK9 DPM3 DPYSL4 EMC7 FAM234B GM2A HES1
ITGA5 ITGA6 KAT7 KHDRBS3 LOC100499177 LOX LRP3 MAP3K4 MBNL1 MIS18A NOS3 NRSN2 OGFRL1 OTOF OXCT1 PLCB3 PPP2R5D PPP6R1 PRY PSMD10 RPN1 SESN1 VIPAS39 XK ZNF821
